Screen: Genes involved in interferon immune reponse in Huh-7.5, Virus: Yellow Fever Virus 17D 1 MOI
Species: Homo sapiens
Database: BioGRID ORCS
Description: Authors use yellow fever virus expressing Venus (YFV-Venus) to sort cells that are infected despite treatment with a highly suppressive dose of IFN-a
Cells: Huh-7.5 (Huh-7 Cell)
Setup: Virus Exposure, 2 Days, Virus: Yellow Fever Virus 17D 1 MOI
Phenotype: response to virus
Library: Brunello (human) (CRISPRn, knockout, Cas9)
Format: Pool, phenotype screen
Genes scored: 19112
Analysis: MaGeCK
Hit criterion: Score.3 (FDR) < 0.01
Study: Richardson RB (2018), PMID 30224801

Hits (17):
- STAT2 (signal transducer and activator of transcription 2): MaGeCK Score 2.51e-13
- IFI6 (interferon alpha inducible protein 6): MaGeCK Score 2.69e-13
- HSPA5 (heat shock protein family A (Hsp70) member 5): MaGeCK Score 2.08e-12
- IFNAR2 (interferon alpha and beta receptor subunit 2): MaGeCK Score 3.69e-12
- IRF9 (interferon regulatory factor 9): MaGeCK Score 9.37e-10
- ECD (ecdysoneless cell cycle regulator): MaGeCK Score 2.82e-09
- SNRPF (small nuclear ribonucleoprotein polypeptide F): MaGeCK Score 4.07e-09
- TYK2 (tyrosine kinase 2): MaGeCK Score 4.73e-09
- MFAP1 (microfibril associated protein 1): MaGeCK Score 1.87e-08
- PCBP1 (poly(rC) binding protein 1): MaGeCK Score 6.4e-08
- PCF11 (PCF11 cleavage and polyadenylation factor subunit): MaGeCK Score 7.91e-08
- JAK1 (Janus kinase 1): MaGeCK Score 9.12e-08
- IFNAR1 (interferon alpha and beta receptor subunit 1): MaGeCK Score 2.75e-07
- RNF113A (ring finger protein 113A): MaGeCK Score 1.13e-06
- SF3A1 (splicing factor 3a subunit 1): MaGeCK Score 1.47e-06
- SNRPD1 (small nuclear ribonucleoprotein D1 polypeptide): MaGeCK Score 1.62e-06
- SMU1 (SMU1 DNA replication regulator and spliceosomal factor): MaGeCK Score 2.02e-06
